Increased/decreased drug resistance in hTERT-RPE1, Cisplatin-2/Cisplatin-3 1.5 µM
Homo sapiens, BioGRID ORCS

KO of genes with a negative Z-score confers sensitivity to drug KO of genes with a positive Z-score confers resistance to drug

Cells: hTERT-RPE1 (Retinal Pigment Epithelium Cell Line)
Setup: Drug Exposure, 18 Days, Cisplatin-2/Cisplatin-3 1.5 µM
Phenotype: response to chemicals
Library: Toronto Knockout version 3 (TKOv3) (CRISPRn, knockout, Cas9)
Format: Pool, positive and negative selection
Genes scored: 17249
Analysis: DrugZ
Hit criterion: Score.1 (Z-score) < -3.0 OR Score.1 (Z-score) > 6.0
Study: Olivieri M (2020), PMID 32649862

Hits (117):
- FAAP100 (FA core complex associated protein 100): Z-score -23.8
- FANCA (FA complementation group A): Z-score -20.6
- ERCC8 (ERCC excision repair 8, CSA ubiquitin ligase complex subunit): Z-score -20.3
- UBE2T (ubiquitin conjugating enzyme E2 T): Z-score -18.8
- FANCF (FA complementation group F): Z-score -18.1
- BRIP1 (BRCA1 interacting DNA helicase 1): Z-score -17.9
- FANCI (FA complementation group I): Z-score -17.9
- FAAP24 (FA core complex associated protein 24): Z-score -17
- FANCL (FA complementation group L): Z-score -16.9
- FANCD2 (FA complementation group D2): Z-score -15.6
- FANCE (FA complementation group E): Z-score -14.8
- PTPA (protein phosphatase 2 phosphatase activator): Z-score -13.6
- FANCC (FA complementation group C): Z-score -13.6
- FANCG (FA complementation group G): Z-score -13.4
- UVSSA (UV stimulated scaffold protein A): Z-score -13.2
- FANCB (FA complementation group B): Z-score -12.9
- RAD51B (RAD51 paralog B): Z-score -12.9
- ERCC5 (ERCC excision repair 5, endonuclease): Z-score -12.8
- MAD2L2 (mitotic arrest deficient 2 like 2): Z-score -11.1
- GTF2H5 (general transcription factor IIH subunit 5): Z-score -10.7
- BTAF1 (B-TFIID TATA-box binding protein associated factor 1): Z-score -10.6
- RFWD3 (ring finger and WD repeat domain 3): Z-score -10.4
- TIPRL (TOR signaling pathway regulator): Z-score -10.4
- DSCC1 (DNA replication and sister chromatid cohesion 1): Z-score -10.3
- CYB5R4 (cytochrome b5 reductase 4): Z-score -9.72
- FANCM (FA complementation group M): Z-score -9.7
- RAD51D (RAD51 paralog D): Z-score -9.42
- UBA3 (ubiquitin like modifier activating enzyme 3): Z-score -9.1
- MUS81 (MUS81 structure-specific endonuclease subunit): Z-score -8.52
- RAD1 (RAD1 checkpoint DNA exonuclease): Z-score -8.42
- ERCC6 (ERCC excision repair 6, chromatin remodeling factor): Z-score -8.26
- EME1 (essential meiotic structure-specific endonuclease 1): Z-score -7.92
- UBE2M (ubiquitin conjugating enzyme E2 M): Z-score -7.84
- SLX4 (SLX4 structure-specific endonuclease subunit): Z-score -7.33
- RAD17 (RAD17 checkpoint clamp loader component): Z-score -7.14
- RMI2 (RecQ mediated genome instability 2): Z-score -7.12
- NBN (nibrin): Z-score -6.91
- TRAIP (TRAF interacting protein): Z-score -6.82
- ERCC1 (ERCC excision repair 1, endonuclease non-catalytic subunit): Z-score -6.77
- MCM8 (minichromosome maintenance 8 homologous recombination repair factor): Z-score -6.4
- NPEPPS (aminopeptidase puromycin sensitive): Z-score -6.37
- HUS1 (HUS1 checkpoint clamp component): Z-score -6.31
- FAN1 (FANCD2 and FANCI associated nuclease 1): Z-score -6.23
- RAD18 (RAD18 E3 ubiquitin protein ligase): Z-score -5.9
- DCLRE1A (DNA cross-link repair 1A): Z-score -5.75
- CHTF8 (chromosome transmission fidelity factor 8): Z-score -5.75
- REV3L (REV3 like, DNA directed polymerase zeta catalytic subunit): Z-score -5.72
- CCAR1 (cell division cycle and apoptosis regulator 1): Z-score -5.65
- BRCA1 (BRCA1 DNA repair associated): Z-score -5.54
- TXNDC17 (thioredoxin domain containing 17): Z-score -5.52
- MCM9 (minichromosome maintenance 9 homologous recombination repair factor): Z-score -5.51
- NAA30 (N-alpha-acetyltransferase 30, NatC catalytic subunit): Z-score -5.46
- ESCO1 (establishment of sister chromatid cohesion N-acetyltransferase 1): Z-score -5.35
- PGD (phosphogluconate dehydrogenase): Z-score -5.28
- ENO1 (enolase 1): Z-score -5.23
- EXO1 (exonuclease 1): Z-score -5.03
- NAE1 (NEDD8 activating enzyme E1 subunit 1): Z-score -4.84
- PALB2 (partner and localizer of BRCA2): Z-score -4.78
- RAD9A (RAD9 checkpoint clamp component A): Z-score -4.72
- DRAP1 (DR1 associated protein 1): Z-score -4.7
- HROB (homologous recombination factor with OB-fold): Z-score -4.69
- ANAPC15 (anaphase promoting complex subunit 15): Z-score -4.69
- AUNIP (aurora kinase A and ninein interacting protein): Z-score -4.67
- BRCA2 (BRCA2 DNA repair associated): Z-score -4.65
- BLM (BLM RecQ like helicase): Z-score -4.6
- USP9X (ubiquitin specific peptidase 9 X-linked): Z-score -4.59
- DDX11 (DEAD/H-box helicase 11): Z-score -4.57
- PTBP1 (polypyrimidine tract binding protein 1): Z-score -4.5
- PAXIP1 (PAX interacting protein 1): Z-score -4.37
- BOD1L1 (biorientation of chromosomes in cell division 1 like 1): Z-score -4.32
- ERCC4 (ERCC excision repair 4, endonuclease catalytic subunit): Z-score -4.26
- LMNB1 (lamin B1): Z-score -4.19
- RTEL1 (regulator of telomere elongation helicase 1): Z-score -4.17
- RNASEH2A (ribonuclease H2 subunit A): Z-score -4.14
- XRCC2 (X-ray repair cross complementing 2): Z-score -4.1
- AP2S1 (adaptor related protein complex 2 subunit sigma 1): Z-score -4.08
- HELQ (helicase, POLQ like): Z-score -4.08
- CCNC (cyclin C): Z-score -4.07
- INTS10 (integrator complex subunit 10): Z-score -4.06
- WDR48 (WD repeat domain 48): Z-score -4.04
- CUL3 (cullin 3): Z-score -4
- WDR26 (WD repeat domain 26): Z-score -4
- CAND1 (cullin associated and neddylation dissociated 1): Z-score -3.98
- XPA (XPA, DNA damage recognition and repair factor): Z-score -3.95
- FIRRM (FIGNL1 interacting regulator of recombination and mitosis): Z-score -3.69
- OXSM (3-oxoacyl-ACP synthase, mitochondrial): Z-score -3.68
- USP1 (ubiquitin specific peptidase 1): Z-score -3.66
- PDS5A (PDS5 cohesin associated factor A): Z-score -3.65
- PDCD10 (programmed cell death 10): Z-score -3.59
- MEMO1 (mediator of cell motility 1): Z-score -3.58
- RAD51C (RAD51 paralog C): Z-score -3.56
- BRAP (BRCA1 associated protein): Z-score -3.55
- LEO1 (LEO1 component of Paf1/RNA polymerase II complex): Z-score -3.53
- AP2M1 (adaptor related protein complex 2 subunit mu 1): Z-score -3.47
- ETS1 (ETS proto-oncogene 1, transcription factor): Z-score -3.44
- TAF13 (TATA-box binding protein associated factor 13): Z-score -3.44
- MCPH1 (microcephalin 1): Z-score -3.42
- CNOT1 (CCR4-NOT transcription complex subunit 1): Z-score -3.42
- ZFAT (zinc finger and AT-hook domain containing): Z-score -3.36
- CIP2A (cellular inhibitor of PP2A): Z-score -3.33
- SPOP (speckle type BTB/POZ protein): Z-score -3.33
- ECHS1 (enoyl-CoA hydratase, short chain 1): Z-score -3.27
- BARD1 (BRCA1 associated RING domain 1): Z-score -3.26
- SIVA1 (SIVA1 apoptosis inducing factor): Z-score -3.26
- MECR (mitochondrial trans-2-enoyl-CoA reductase): Z-score -3.24
- PTEN (phosphatase and tensin homolog): Z-score -3.22
- PPP1R8 (protein phosphatase 1 regulatory subunit 8): Z-score -3.2
- FZR1 (fizzy and cell division cycle 20 related 1): Z-score -3.19
- CENPX (centromere protein X): Z-score -3.18
- PKMYT1 (protein kinase, membrane associated tyrosine/threonine 1): Z-score -3.18
- YPEL5 (yippee like 5): Z-score -3.17
- ATR (ATR checkpoint kinase): Z-score -3.16
- PDS5B (PDS5 cohesin associated factor B): Z-score -3.14
- INTS14 (integrator complex subunit 14): Z-score -3.14
- KDM8 (lysine demethylase 8 (putative)): Z-score -3.1
- ACTR5 (actin related protein 5): Z-score -3.04
- EIF4E2 (eukaryotic translation initiation factor 4E family member 2): Z-score -3.03
